Set: CPC006 PL21 6H-ku-0063794-10.0
Species: Homo sapiens
Database: Enrichr library LINCS L1000 Chem Pert
Set type: genes differentially expressed after treatment with a drug or compound
Resource: https://clue.io/

Up-regulated or higher (87):
- AASS (aminoadipate-semialdehyde synthase)
- ACAD8 (acyl-CoA dehydrogenase family member 8)
- ADI1 (acireductone dioxygenase 1)
- AGRN (agrin)
- ALDH4A1 (aldehyde dehydrogenase 4 family member A1)
- APAF1 (apoptotic peptidase activating factor 1)
- APEH (acylaminoacyl-peptide hydrolase)
- ARNT2 (aryl hydrocarbon receptor nuclear translocator 2)
- BCL2L10 (BCL2 like 10)
- BNC2 (basonuclin zinc finger protein 2)
- CA4 (carbonic anhydrase 4)
- CALU (calumenin)
- CAPN10 (calpain 10)
- CAPRIN1 (cell cycle associated protein 1)
- CASKIN2 (CASK interacting protein 2)
- CCKBR (cholecystokinin B receptor)
- CCL25 (C-C motif chemokine ligand 25)
- CCNA2 (cyclin A2)
- CCND2 (cyclin D2)
- CD81 (CD81 molecule)
- CFAP410 (cilia and flagella associated protein 410)
- CLN3 (CLN3 lysosomal/endosomal transmembrane protein, battenin)
- CNTN5 (contactin 5)
- COA1 (cytochrome c oxidase assembly factor 1)
- COIL (coilin)
- CTSS (cathepsin S)
- CTSZ (cathepsin Z)
- CTTN (cortactin)
- DAXX (death domain associated protein)
- DDX27 (DEAD-box helicase 27)
- DENR (density regulated re-initiation and release factor)
- DPT (dermatopontin)
- DTL (denticleless E3 ubiquitin protein ligase adapter)
- EI24 (EI24 autophagy associated transmembrane protein)
- EP300 (EP300 lysine acetyltransferase)
- EPHX2 (epoxide hydrolase 2)
- FKBPL (FKBP prolyl isomerase like)
- FOXN3 (forkhead box N3)
- GLUL (glutamate-ammonia ligase)
- GNAI2 (G protein subunit alpha i2)
- HDAC6 (histone deacetylase 6)
- IL5RA (interleukin 5 receptor subunit alpha)
- INTS1 (integrator complex subunit 1)
- ITGB3 (integrin subunit beta 3)
- KAT7 (lysine acetyltransferase 7)
- KCNH6 (potassium voltage-gated channel subfamily H member 6)
- KHDRBS3 (KH RNA binding domain containing, signal transduction associated 3)
- KIAA0753 (KIAA0753)
- KIRREL1 (kirre like nephrin family adhesion molecule 1)
- KRT84 (keratin 84)
- MAPK1IP1L (mitogen-activated protein kinase 1 interacting protein 1 like)
- MYO10 (myosin X)
- NFATC3 (nuclear factor of activated T cells 3)
- NPBWR2 (neuropeptides B and W receptor 2)
- NR0B1 (nuclear receptor subfamily 0 group B member 1)
- NR0B2 (nuclear receptor subfamily 0 group B member 2)
- NR2F6 (nuclear receptor subfamily 2 group F member 6)
- NTRK2 (neurotrophic receptor tyrosine kinase 2)
- OAT (ornithine aminotransferase)
- ODAD2 (outer dynein arm docking complex subunit 2)
- PAGR1 (PAXIP1 associated glutamate rich protein 1)
- PDE4DIP (phosphodiesterase 4D interacting protein)
- PLSCR1 (phospholipid scramblase 1)
- PMPCA (peptidase, mitochondrial processing subunit alpha)
- PNLIPRP2 (pancreatic lipase related protein 2 (gene/pseudogene))
- PPP2R5D (protein phosphatase 2 regulatory subunit B'delta)
- PRR5 (proline rich 5)
- PRY (PTPN13 like Y-linked)
- PTPRJ (protein tyrosine phosphatase receptor type J)
- RARB (retinoic acid receptor beta)
- RBM6 (RNA binding motif protein 6)
- RPA3 (replication protein A3)
- SHB (SH2 domain containing adaptor protein B)
- SMC1A (structural maintenance of chromosomes 1A)
- SNHG20 (small nucleolar RNA host gene 20)
- SORBS3 (sorbin and SH3 domain containing 3)
- ST3GAL6 (ST3 beta-galactoside alpha-2,3-sialyltransferase 6)
- TBC1D1 (TBC1 domain family member 1)
- TNK2 (tyrosine kinase non receptor 2)
- WASHC3 (WASH complex subunit 3)
- ZNF821 (zinc finger protein 821)
- ZNF83 (zinc finger protein 83)
- ZSCAN5A (zinc finger and SCAN domain containing 5A)
- ZWILCH (zwilch kinetochore protein)
- ZWINT (ZW10 interacting kinetochore protein)
- ZXDB (zinc finger X-linked duplicated B)
- ZXDC (ZXD family zinc finger C)

Down-regulated or lower (90):
ACAT1 AKAP13 ANO10 AOX1 APOE APOOL ARHGAP28 ASRGL1 ATP11B BAHD1 BATF BMP1 BSPRY C14orf93 C6orf62 CA12 CBFA2T2 CCL18 CD320 CD7 CDC42SE1 CDK16 CDK2 CENPC CEP85
CHL1 CMA1 COG7 CORIN CORO1A CRISP3 CROCC CRY2 CRYZL1 CSF2RA CYP51A1 DLGAP4 DMWD DNAJB4 DNAJC9 DNPH1 DOCK9 DPY19L2P2 DSG2 DYNLL1 EED EML3 EP400 ERVMER34-1 FRMD8
FRZB GDF10 GRB7 GRID2 H4C4 HFE HLA-B HPRT1 HS3ST1 HSPG2 HSPH1 HTR5A HYOU1 IL1R1 JUN KNOP1 LCK MAIP1 MELK MNAT1 NAXD NCK2 NMT1 NREP NRG1
OLFML2B OPLAH PDHX PDLIM1 PPP1R7 PTK2 PTMA SESN1 SLC27A3 SLC35F6 SNCA TPM1 XBP1 ZNF10 ZNF586
